CPC006 PL21 6H-BRD-K35716340-12.0
Homo sapiens, Enrichr library LINCS L1000 Chem Pert

Set type: genes differentially expressed after treatment with a drug or compound
Resource: https://clue.io/

Up-regulated or higher (92):
- NR0B2 (nuclear receptor subfamily 0 group B member 2)
- NPAS2 (neuronal PAS domain protein 2)
- ACHE (acetylcholinesterase (Yt blood group))
- HAVCR1 (hepatitis A virus cellular receptor 1)
- CACNA1G (calcium voltage-gated channel subunit alpha1 G)
- RFX5 (regulatory factor X5)
- TMT1A (thiol methyltransferase 1A)
- KNOP1 (lysine rich nucleolar protein 1)
- ABI2 (abl interactor 2)
- AURKA (aurora kinase A)
- ARHGAP25 (Rho GTPase activating protein 25)
- SIGLEC8 (sialic acid binding Ig like lectin 8)
- LOXL1 (lysyl oxidase like 1)
- LAMB4 (laminin subunit beta 4)
- FKBP1A (FKBP prolyl isomerase 1A)
- TJP1 (tight junction protein 1)
- KCND3 (potassium voltage-gated channel subfamily D member 3)
- ETF1 (eukaryotic translation termination factor 1)
- CCND2 (cyclin D2)
- IGFBP1 (insulin like growth factor binding protein 1)
- TBC1D1 (TBC1 domain family member 1)
- TM4SF1 (transmembrane 4 L six family member 1)
- OPRM1 (opioid receptor mu 1)
- CRBN (cereblon)
- LRTM1 (leucine rich repeat transmembrane protein 1)
- CNDP2 (carnosine dipeptidase 2)
- BMAL1 (basic helix-loop-helix ARNT like 1)
- COPS7B (COP9 signalosome subunit 7B)
- PRPF4 (pre-mRNA splicing tri-snRNP complex factor PRPF4)
- PLXNB1 (plexin B1)
- DTL (denticleless E3 ubiquitin protein ligase adapter)
- EXOSC4 (exosome component 4)
- GTF2H2B (general transcription factor IIH subunit 2B (pseudogene))
- DNPH1 (2'-deoxynucleoside 5'-phosphate N-hydrolase 1)
- CTRB2 (chymotrypsinogen B2)
- CXCR5 (C-X-C motif chemokine receptor 5)
- ITFG2 (integrin alpha FG-GAP repeat containing 2)
- SLC26A1 (solute carrier family 26 member 1)
- GMFB (glia maturation factor beta)
- RECK (reversion inducing cysteine rich protein with kazal motifs)
- ZBTB35 (zinc finger and BTB domain containing 35)
- DSP (desmoplakin)
- CLINT1 (clathrin interactor 1)
- COX7A2 (cytochrome c oxidase subunit 7A2)
- TAPBPL (TAP binding protein like)
- GNS (glucosamine (N-acetyl)-6-sulfatase)
- DTNA (dystrobrevin alpha)
- ELK4 (ETS transcription factor ELK4)
- PKP3 (plakophilin 3)
- KHSRP (KH-type splicing regulatory protein)
- IL6ST (interleukin 6 cytokine family signal transducer)
- CEND1 (cell cycle exit and neuronal differentiation 1)
- SPICE1 (spindle and centriole associated protein 1)
- B3GALT2 (beta-1,3-galactosyltransferase 2)
- RUSF1 (RUS family member 1)
- CDK18 (cyclin dependent kinase 18)
- DPY19L2P2 (DPY19L2 pseudogene 2)
- SLC27A3 (solute carrier family 27 member 3)
- BRAP (BRCA1 associated protein)
- BIRC3 (baculoviral IAP repeat containing 3)
- ANAPC5 (anaphase promoting complex subunit 5)
- ITCH (itchy E3 ubiquitin protein ligase)
- AHR (aryl hydrocarbon receptor)
- ASF1A (anti-silencing function 1A histone chaperone)
- WWC2 (WW and C2 domain containing 2)
- NR0B1 (nuclear receptor subfamily 0 group B member 1)
- ARHGAP28 (Rho GTPase activating protein 28)
- MPP3 (MAGUK p55 scaffold protein 3)
- HSPG2 (heparan sulfate proteoglycan 2)
- RFX1 (regulatory factor X1)
- LIN7A (lin-7 cell polarity scaffold A)
- ZNF395 (zinc finger protein 395)
- SLC29A1 (solute carrier family 29 member 1 (Augustine blood group))
- PLSCR4 (phospholipid scramblase 4)
- SHTN1 (shootin 1)
- DDB1 (damage specific DNA binding protein 1)
- INPP5D (inositol polyphosphate-5-phosphatase D)
- BRD3OS (BRD3 opposite strand)
- RIMS2 (regulating synaptic membrane exocytosis 2)
- CHRNA2 (cholinergic receptor nicotinic alpha 2 subunit)
- GLO1 (glyoxalase I)
- NR3C1 (nuclear receptor subfamily 3 group C member 1)
- PLSCR2 (phospholipid scramblase 2)
- IFNA2 (interferon alpha 2)
- INSL3 (insulin like 3)
- DLEC1 (DLEC1 cilia and flagella associated protein)
- CEP135 (centrosomal protein 135)
- PTPRC (protein tyrosine phosphatase receptor type C)
- DCUN1D4 (defective in cullin neddylation 1 domain containing 4)
- CRELD2 (CRELD disulfide isomerase 2)
- CCKAR (cholecystokinin A receptor)
- OGT (O-linked N-acetylglucosamine (GlcNAc) transferase)

Down-regulated or lower (65):
- AAK1 (AP2 associated kinase 1)
- ABHD6 (abhydrolase domain containing 6, acylglycerol lipase)
- ABLIM1 (actin binding LIM protein 1)
- ACOT7 (acyl-CoA thioesterase 7)
- ADCY2 (adenylate cyclase 2)
- AGTR2 (angiotensin II receptor type 2)
- AK2 (adenylate kinase 2)
- AP1S1 (adaptor related protein complex 1 subunit sigma 1)
- APOC1 (apolipoprotein C1)
- APOC4 (apolipoprotein C4)
- ARHGAP35 (Rho GTPase activating protein 35)
- ARPP19 (cAMP regulated phosphoprotein 19)
- ASGR2 (asialoglycoprotein receptor 2)
- ASMT (acetylserotonin O-methyltransferase)
- ATP11B (ATPase phospholipid transporting 11B (putative))
- ATP6V0C (ATPase H+ transporting V0 subunit c)
- ATP6V0E1 (ATPase H+ transporting V0 subunit e1)
- ATXN1 (ataxin 1)
- BRAP (BRCA1 associated protein)
- BRCA2 (BRCA2 DNA repair associated)
- CACFD1 (calcium channel flower domain containing 1)
- CAPNS1 (calpain small subunit 1)
- CASK (calcium/calmodulin dependent serine protein kinase)
- CD55 (CD55 molecule (Cromer blood group))
- CEP72 (centrosomal protein 72)
- CLDN14 (claudin 14)
- CNOT4 (CCR4-NOT transcription complex subunit 4)
- COBLL1 (cordon-bleu WH2 repeat protein like 1)
- COL4A3 (collagen type IV alpha 3 chain)
- COL8A1 (collagen type VIII alpha 1 chain)
- CRY2 (cryptochrome circadian regulator 2)
- CTSD (cathepsin D)
- CYFIP1 (cytoplasmic FMR1 interacting protein 1)
- DHRS2 (dehydrogenase/reductase 2)
- DIAPH2-AS1 (DIAPH2 antisense RNA 1)
- DLG1 (discs large MAGUK scaffold protein 1)
- EDNRA (endothelin receptor type A)
- ELN (elastin)
- ESRRA (estrogen related receptor alpha)
- GOLGA1 (golgin A1)
- GPX1 (glutathione peroxidase 1)
- HEXIM1 (HEXIM P-TEFb complex subunit 1)
- HOXA10 (homeobox A10)
- IGSF3 (immunoglobulin superfamily member 3)
- IKBKE (inhibitor of nuclear factor kappa B kinase subunit epsilon)
- ISYNA1 (inositol-3-phosphate synthase 1)
- ITCH (itchy E3 ubiquitin protein ligase)
- NDN (necdin, MAGE family member)
- NREP (neuronal regeneration related protein)
- P2RY2 (purinergic receptor P2Y2)
- PCMT1 (protein-L-isoaspartate (D-aspartate) O-methyltransferase)
- PPP1R17 (protein phosphatase 1 regulatory subunit 17)
- PSMA7 (proteasome 20S subunit alpha 7)
- PTPRO (protein tyrosine phosphatase receptor type O)
- RAB27A (RAB27A, member RAS oncogene family)
- RADX (RPA1 related single stranded DNA binding protein, X-linked)
- RBPJ (recombination signal binding protein for immunoglobulin kappa J region)
- RNF19A (ring finger protein 19A, RBR E3 ubiquitin protein ligase)
- RPL21 (ribosomal protein L21)
- RPP38 (ribonuclease P/MRP subunit p38)
- SNAPC5 (small nuclear RNA activating complex polypeptide 5)
- SYDE1 (synapse defective Rho GTPase activating protein 1)
- ZNF821 (zinc finger protein 821)
- ZNF83 (zinc finger protein 83)
- ZNF862 (zinc finger protein 862)
